Organism: Homo sapiens
Source: Harmonizome dataset Carcinogenome Chemical Perturbation Carcinogenicity Signatures
Set type: small molecule perturbation
Association: gene-small molecule perturbation associations by differential expression of gene following small molecule perturbation
Measurement: gene expression by L1000 assay

Increased expression (14):
- ADGRE5 (adhesion G protein-coupled receptor E5)
- MYBL2 (MYB proto-oncogene like 2)
- FZD7 (frizzled class receptor 7)
- PNKP (polynucleotide kinase 3'-phosphatase)
- ABHD6 (abhydrolase domain containing 6, acylglycerol lipase)
- NOTCH1 (notch receptor 1)
- CHN1 (chimerin 1)
- CDPF1 (cysteine rich DPF motif domain containing 1)
- PLSCR3 (phospholipid scramblase 3)
- DYRK3 (dual specificity tyrosine phosphorylation regulated kinase 3)
- SRC (SRC proto-oncogene, non-receptor tyrosine kinase)
- UFM1 (ubiquitin fold modifier 1)
- NUDT9 (nudix hydrolase 9)
- CYCS (cytochrome c, somatic)

Decreased expression (12):
DNM1L, THAP11, LDHD, LAP3, CCNB1, GNAS, PECR, TLR4, REEP5, OXA1L, RNF125, ADGRG6

Set: CRCGN014_HEPG2_24H:H17
benzoic acid, sodium 40.2 um perturbation at 24 h in HEPG2 (Carcinogenome)
